BRD-K98548675_-666_A375_6.0_h_10.0_um
Homo sapiens, Harmonizome dataset LINCS L1000 CMAP Signatures of Differentially Expressed Genes for Small Molecules

Set type: small molecule perturbation
Association: gene-small molecule associations by differential expression of gene following small molecule perturbation
Measurement: gene expression by L1000 assay

Increased expression (94):
1060P11.3 ADM ANKRD10 ARC ARID5B ATF3 ATF4 BAG3 BTG2 CA2 CCN1 CD163 CDK5R1 CDKN1A CHI3L1 CITED2 COL11A1 COL5A2 DAB2 DCN DDAH1 DDIT3 DNAJB1 DNAJB4 DNAJB9
DUSP1 DUSP5 EGR1 EGR3 EMP1 ETS1 FN1 FOS FOSB GADD45B GALNT3 GEM GPM6B HERPUD1 HMGCS1 HMOX1 HSPA1A HSPA2 HSPA6 HSPH1 IER2 IER5 IFRD1 IL10RA INSIG1
JMJD6 JUN JUNB KDM3A KLF10 KLF4 LHFPL2 MAFF MAN2A1 MAP1LC3B MCL1 MFAP5 MIR22HG MMP1 MMP7 MT1M MXRA5 MYC NR4A1 NR4A3 NUPR1 OPN3 PAPSS2 PEA15 PGGHG
PPP1R15A PRKCA RARRES2 SERPING1 SLC24A3 SLC2A3 SLC38A1 SPINK1 STK38L TPSAB1 TPSB2 TPST2 TRIB1 TUFT1 TXNRD1 UFM1 UGDH YPEL5 ZFP36

Decreased expression (67):
CXCL8 PLK1 LGALS1 RRS1 TPM1 FABP5 PRSS23 MCAM BST2 G0S2 KIF20A LAMC1 CENPA NDUFC1 AKR1B1 CEMIP2 CCNA2 CCND1 CIRBP ATP6V0E2 HMGA2 SERPINB3 EIF1AY EREG PPARG
MECOM NES NETO2 CXCL1 QDPR SRM PLN ACP6 SERPINE2 SLC16A3 SFRP1 LAPTM4B HOXA10 ANXA3 FABP4 DUSP4 MEIS1 IGFBP3 HMGB3 LGALS3BP TM4SF1 DDIT4 ALDH1A3 IGF1R B3GNT1
CD24 TUBB IMPDH2 SRPX OAT NDN DDX3Y PCNA SEPHS1 DUOX2 TLE1 KRT4 RRP1B CCNF EXOSC4 IER3 ADO
